GSE190384,GSE190386 1 V 4 FULVESTRANT HUMAN
Homo sapiens, Enrichr library RummaGEO DrugPerturbations 2025

Study: GSE190384, GSE190386
Set type: genes differentially expressed after treatment with a drug or compound
Resource: https://rummageo.com/

Up-regulated or higher (377):
AACS, ABCD4, ADAP1, AFG3L2, AGO2, AK2, AKIRIN1, ALYREF, AP2S1, APAF1, APOLD1, ARMH3, AS3MT, ASB6, ASCL2, ATAD3B, ATP5IF1, ATP5MC2, ATP5ME, ATP5MG, ATP5MK, ATP6V1E2, BAG6, BAZ1B, BCDIN3D,
BCL9L, BECN1, BICDL1, BIN3, BORCS7, BRI3BP, BTBD6, C11orf24, CACNB3, CACNG4, CBX5, CCAR2, CCDC43, CCDC57, CCDC71L, CCDC92, CCNK, CCNT1, CCZ1B, CDC42EP4, CDC45, CDKN1B, CEP76, CEP83, CHCHD4,
CHMP1A, CHMP1B, CITED4, CLU, CNNM2, COA3, COA4, COG5, COL18A1, COX16, CPNE7, CRBN, CREBL2, CTDP1, CTPS1, CYB5R3, CYBA, DDN, DDX19A, DDX42, DEPTOR, DGUOK, DHDDS, DNAJC4, DNAJC8,
DPEP2, DPY30, DSCC1, DTNA, DUSP9, E2F7, EAPP, ECSIT, EFEMP1, EGR3, EIF2B1, EIF3D, EIF3I, EIF4A1, ELP2, EMG1, ENO2, ERGIC2, ERH, ETV5, EXO5, EXT1, FAM168B, FAM50A, FBXO3,
FCF1, FECH, FKBP2, FKBP9, FN3KRP, FSTL3, GADD45B, GALK1, GALNT1, GALNT3, GANAB, GCLC, GFRA1, GFUS, GIPC1, GNAQ, GNL3L, GRB2, GREB1, GSTO1, GSTZ1, GTSE1, HDAC2, HDAC7, HIRIP3,
HMGB1, HMGB3, HNRNPM, HOOK2, HPS6, HSP90AB1, HSPB8, IBTK, ICA1, IER3IP1, IKBIP, IMP4, INO80E, INPP5B, ITPK1, ITPR2, KATNAL2, KCTD20, KHDRBS1, KRABD2, KTN1, LDHD, LDLR, LDOC1, LEMD3,
LRP5, LRRC23, LSM14A, LSR, LY6E, MAGEF1, MAGT1, MAP3K9, MCM6, MEAF6, MED11, MED18, MED6, METRNL, METTL2B, MFSD12, MISP, MOCOS, MPST, MRGBP, MRPL13, MRPL14, MRPL37, MRPL58, MRPS24,
MRPS35, MTCH1, MTFP1, MTIF2, MYCBP, MYH10, NAE1, NAT9, NCOA3, NDUFA12, NDUFA9, NDUFC2-KCTD14, NDUFV1, NFS1, NFYC, NHSL3, NLK, NMD3, NME2, NOM1, NTAQ1, NTN1, NUCB1, NUDCD3, NUDT22,
NUP205, OGA, OGDH, OGFR, OGG1, PABPC1, PABPC1L, PALM, PARD6G, PCCA, PCDHB11, PCSK1N, PDCD4, PELP1, PERP, PFAS, PHC2, PLBD1, PMS2, PNO1, PNPT1, POLM, POLR1B, POLR2H, POLR2L,
PPIA, PPIH, PPM1B, PPP1R8, PPP4R1, PPP6R3, PPRC1, PRG2, PRKAG1, PRMT2, PSMB2, PSMC5, PSMD7, PSMD9, PTOV1, PTP4A2, PTPRA, PYGB, RAB21, RAB40B, RAB5C, RACGAP1, RBBP4, RBM26, RBM3,
RBM33, RERG, RFC4, RHOBTB2, RHPN2, RLF, RNF126, RNF13, RNF216, RPL10A, RPL28, RPL38, RPL41, RPS10, RPS17, RPS18, RPS29, RPS6KA3, RPS9, RRAGC, RSL24D1, S100PBP, SACK1H, SAFB2, SAP30BP,
SDF2, SEC14L2, SEPTIN7, SETD1B, SEZ6L2, SF3A3, SFR1, SFXN2, SH2B2, SH3D19, SIMC1, SIPA1L1, SIRAL2, SIRT6, SLC12A9, SLC22A25, SLC25A19, SLC25A42, SLC38A2, SLC39A6, SLC61A1, SLC6A6, SLX9, SMAD4, SMAP2,
SMIM12, SMNDC1, SNRNP40, SNRPF, SNX1, SNX9, SP8, SPSB2, SPTSSB, SQLE, SRSF5, SSH1, SSPN, STAT3, SUGP2, SYT1, TADA3, TAF10, TAOK2, TBC1D13, TBCD, TCEA1, TEAD1, TEAD4, TFF1,
THOP1, TICAM1, TIMM21, TINCR, TLK2, TMBIM4, TMED2, TMEM138, TMEM161A, TMEM205, TMEM234, TMEM238, TMEM259, TMEM54, TNFAIP1, TOMM34, TPD52L1, TRIM65, TRMU, TSSC4, TVP23C-CDRT4, TXNL4A, U2SURP, UBA2, UBE3C,
UGGT1, UNC13D, UQCRFS1, USP3, UTP11, UTP23, VAPA, VEGFB, VMA22, VPS8, VRK1, WDR13, WSB1, XRCC3, YBX1, YKT6, YWHAQ, ZER1, ZMPSTE24, ZNF185, ZNF236, ZNF362, ZNF397, ZNF638, ZNF639,
ZNF689, ZSCAN30

Down-regulated or lower (54):
- ACTL8 (actin like 8)
- ADIPOR2 (adiponectin receptor 2)
- ADRM1 (ADRM1 26S proteasome ubiquitin receptor)
- AKT2 (AKT serine/threonine kinase 2)
- AP2A1 (adaptor related protein complex 2 subunit alpha 1)
- APLP2 (amyloid beta precursor like protein 2)
- ARHGEF10L (Rho guanine nucleotide exchange factor 10 like)
- ARHGEF16 (Rho guanine nucleotide exchange factor 16)
- ARID1A (AT-rich interaction domain 1A)
- ATP5F1B (ATP synthase F1 subunit beta)
- ATP5F1D (ATP synthase F1 subunit delta)
- CANX (calnexin)
- CNNM3 (cyclin and CBS domain divalent metal cation transport mediator 3)
- COPG1 (coat protein complex I subunit gamma 1)
- CTSD (cathepsin D)
- DAZAP1 (DAZ associated protein 1)
- E2F2 (E2F transcription factor 2)
- EEF1G (eukaryotic translation elongation factor 1 gamma)
- EIF4G2 (eukaryotic translation initiation factor 4 gamma 2)
- ESPN (espin)
- FKBP4 (FKBP prolyl isomerase 4)
- FLNA (filamin A)
- FUCA1 (alpha-L-fucosidase 1)
- GAPDH (glyceraldehyde-3-phosphate dehydrogenase)
- GNAS (GNAS complex locus)
- GPS1 (G protein pathway suppressor 1)
- HNRNPAB (heterogeneous nuclear ribonucleoprotein A/B)
- HSPA8 (heat shock protein family A (Hsp70) member 8)
- INF2 (inverted formin 2)
- KAZN (kazrin, periplakin interacting protein)
- KCNAB2 (potassium voltage-gated channel subfamily A regulatory beta subunit 2)
- KIF1B (kinesin family member 1B)
- MAP3K6 (mitogen-activated protein kinase kinase kinase 6)
- MIDN (midnolin)
- MRFAP1 (Morf4 family associated protein 1)
- MTA2 (metastasis associated 1 family member 2)
- MUL1 (mitochondrial E3 ubiquitin protein ligase 1)
- MYH9 (myosin heavy chain 9)
- NPHP4 (nephrocystin 4)
- NPM1 (nucleophosmin 1)
- PREX1 (phosphatidylinositol-3,4,5-trisphosphate dependent Rac exchange factor 1)
- PRMT1 (protein arginine methyltransferase 1)
- RAB1A (RAB1A, member RAS oncogene family)
- RBM38 (RNA binding motif protein 38)
- RPS15 (ribosomal protein S15)
- RPS3A (ribosomal protein S3A)
- RPS6KA1 (ribosomal protein S6 kinase A1)
- S100A9 (S100 calcium binding protein A9)
- SELENON (selenoprotein N)
- SF1 (splicing factor 1)
- SLC3A2 (solute carrier family 3 member 2)
- SNRPA (small nuclear ribonucleoprotein polypeptide A)
- ZDHHC18 (zDHHC palmitoyltransferase 18)
- ZNF217 (zinc finger protein 217)
